# LJP005 A375 24H-tozasertib-3.33

Organism: Homo sapiens
Source: Enrichr library LINCS L1000 Chem Pert
Set type: genes differentially expressed after treatment with a drug or compound
Resource: https://clue.io/

Up-regulated or higher (118):
- ABAT (4-aminobutyrate aminotransferase)
- ABLIM1 (actin binding LIM protein 1)
- ACKR3 (atypical chemokine receptor 3)
- AHNAK2 (AHNAK nucleoprotein 2)
- AKR1C3 (aldo-keto reductase family 1 member C3)
- ALDH1A1 (aldehyde dehydrogenase 1 family member A1)
- ANXA4 (annexin A4)
- ASS1 (argininosuccinate synthase 1)
- ATF3 (activating transcription factor 3)
- BBOX1 (gamma-butyrobetaine hydroxylase 1)
- BST2 (bone marrow stromal cell antigen 2)
- BTG2 (BTG anti-proliferation factor 2)
- C14orf132 (chromosome 14 open reading frame 132)
- C1RL (complement C1r subcomponent like)
- CASP1 (caspase 1)
- CBLB (Cbl proto-oncogene B)
- CCNG1 (cyclin G1)
- CD14 (CD14 molecule)
- CDC42EP3 (CDC42 effector protein 3)
- CDKN1A (cyclin dependent kinase inhibitor 1A)
- CELF2 (CUGBP Elav-like family member 2)
- CES2 (carboxylesterase 2)
- CITED2 (Cbp/p300 interacting transactivator with ED-rich tail 2)
- CLCA4 (chloride channel accessory 4)
- CLIP3 (CAP-Gly domain containing linker protein 3)
- COBLL1 (cordon-bleu WH2 repeat protein like 1)
- COL1A1 (collagen type I alpha 1 chain)
- COL1A2 (collagen type I alpha 2 chain)
- COL3A1 (collagen type III alpha 1 chain)
- CPE (carboxypeptidase E)
- CRABP2 (cellular retinoic acid binding protein 2)
- CRYAB (crystallin alpha B)
- CX3CR1 (C-X3-C motif chemokine receptor 1)
- DCN (decorin)
- DDB2 (damage specific DNA binding protein 2)
- DDX60 (DExD/H-box helicase 60)
- EFEMP1 (EGF-like fibulin extracellular matrix protein 1)
- FAM13A (family with sequence similarity 13 member A)
- FCGBP (Fc gamma binding protein)
- FDXR (ferredoxin reductase)
- FILIP1L (filamin A interacting protein 1 like)
- FTH1 (ferritin heavy chain 1)
- GBP2 (guanylate binding protein 2)
- GJA1 (gap junction protein alpha 1)
- GNA15 (G protein subunit alpha 15)
- GPNMB (glycoprotein nmb)
- GPRC5B (G protein-coupled receptor class C group 5 member B)
- GRB7 (growth factor receptor bound protein 7)
- GSDMB (gasdermin B)
- GSE1 (Gse1 coiled-coil protein)
- H2AC6 (H2A clustered histone 6)
- H2BC12 (H2B clustered histone 12)
- H2BC12L (H2B clustered histone 12 like)
- H2BC5 (H2B clustered histone 5)
- HBP1 (HMG-box transcription factor 1)
- HERC6 (HECT and RLD domain containing E3 ubiquitin protein ligase family member 6)
- HMGN3 (high mobility group nucleosomal binding domain 3)
- HMOX1 (heme oxygenase 1)
- HPGDS (hematopoietic prostaglandin D synthase)
- ID2 (inhibitor of DNA binding 2)
- IFI6 (interferon alpha inducible protein 6)
- ISG15 (ISG15 ubiquitin like modifier)
- KIZ (kizuna centrosomal protein)
- LIMK2 (LIM domain kinase 2)
- LOX (lysyl oxidase)
- LPAR6 (lysophosphatidic acid receptor 6)
- LUM (lumican)
- MAF (MAF bZIP transcription factor)
- MATN2 (matrilin 2)
- MN1 (MN1 proto-oncogene, transcriptional regulator)
- MVP (major vault protein)
- NOTCH1 (notch receptor 1)
- NRCAM (neuronal cell adhesion molecule)
- NUPR1 (nuclear protein 1, transcriptional regulator)
- OPTN (optineurin)
- ORAI3 (ORAI calcium release-activated calcium modulator 3)
- PAM (peptidylglycine alpha-amidating monooxygenase)
- PAPSS2 (3'-phosphoadenosine 5'-phosphosulfate synthase 2)
- PDGFC (platelet derived growth factor C)
- PDGFD (platelet derived growth factor D)
- PLAAT4 (phospholipase A and acyltransferase 4)
- PLXNB2 (plexin B2)
- PNRC1 (proline rich nuclear receptor coactivator 1)
- PPIC (peptidylprolyl isomerase C)
- PPL (periplakin)
- PRUNE2 (prune homolog 2 with BCH domain)
- PTGER4 (prostaglandin E receptor 4)
- PTGS1 (prostaglandin-endoperoxide synthase 1)
- RALGDS (ral guanine nucleotide dissociation stimulator)
- RARRES2 (retinoic acid receptor responder 2)
- RGS1 (regulator of G protein signaling 1)
- RHOV (ras homolog family member V)
- RNASE6 (ribonuclease A family member 6)
- RND3 (Rho family GTPase 3)
- RPS27L (ribosomal protein S27 like)
- SAMSN1 (SAM domain, SH3 domain and nuclear localization signals 1)
- SCGB2A1 (secretoglobin family 2A member 1)
- SERPINE1 (serpin family E member 1)
- SERPINF1 (serpin family F member 1)
- SESN1 (sestrin 1)
- SH3BGRL (SH3 domain binding glutamate rich protein like)
- SLC6A8 (solute carrier family 6 member 8)
- SLC7A7 (solute carrier family 7 member 7)
- SULF1 (sulfatase 1)
- SULT1A1 (sulfotransferase family 1A member 1)
- SYBU (syntabulin)
- TFPI (tissue factor pathway inhibitor)
- TMEM47 (transmembrane protein 47)
- TMT1A (thiol methyltransferase 1A)
- TNNT1 (troponin T1, slow skeletal type)
- TP53I3 (tumor protein p53 inducible protein 3)
- TPD52L1 (TPD52 like 1)
- TRIM22 (tripartite motif containing 22)
- TYROBP (transmembrane immune signaling adaptor TYROBP)
- VCAN (versican)
- YPEL5 (yippee like 5)
- ZG16 (zymogen granule protein 16)
- ZMAT3 (zinc finger matrin-type 3)

Down-regulated or lower (65):
- DTL (denticleless E3 ubiquitin protein ligase adapter)
- ETV1 (ETS variant transcription factor 1)
- POLE2 (DNA polymerase epsilon 2, accessory subunit)
- STX1A (syntaxin 1A)
- CBFB (core-binding factor subunit beta)
- HMGA1 (high mobility group AT-hook 1)
- TRIB2 (tribbles pseudokinase 2)
- IGFBP3 (insulin like growth factor binding protein 3)
- DUSP4 (dual specificity phosphatase 4)
- CDC25A (cell division cycle 25A)
- SRSF7 (serine and arginine rich splicing factor 7)
- CCND1 (cyclin D1)
- SPRY2 (sprouty RTK signaling antagonist 2)
- PHLDA2 (pleckstrin homology like domain family A member 2)
- DKK1 (dickkopf Wnt signaling pathway inhibitor 1)
- FOSL1 (FOS like 1, AP-1 transcription factor subunit)
- ACOT7 (acyl-CoA thioesterase 7)
- ACTN1 (actinin alpha 1)
- S100P (S100 calcium binding protein P)
- TACSTD2 (tumor associated calcium signal transducer 2)
- LMNB2 (lamin B2)
- RRM2 (ribonucleotide reductase regulatory subunit M2)
- MMP9 (matrix metallopeptidase 9)
- FABP5 (fatty acid binding protein 5)
- DNAJC9 (DnaJ heat shock protein family (Hsp40) member C9)
- C2CD2 (C2 calcium dependent domain containing 2)
- LYPLA1 (lysophospholipase 1)
- HMGA2 (high mobility group AT-hook 2)
- FEN1 (flap structure-specific endonuclease 1)
- CXCL1 (C-X-C motif chemokine ligand 1)
- EFHD2 (EF-hand domain family member D2)
- LTF (lactotransferrin)
- CENPU (centromere protein U)
- GINS2 (GINS complex subunit 2)
- PHLDA1 (pleckstrin homology like domain family A member 1)
- CXCL8 (C-X-C motif chemokine ligand 8)
- HELLS (helicase, lymphoid specific)
- IGHM (immunoglobulin heavy constant mu)
- GMNN (geminin DNA replication inhibitor)
- SYNCRIP (synaptotagmin binding cytoplasmic RNA interacting protein)
- MCM7 (minichromosome maintenance complex component 7)
- HSPH1 (heat shock protein family H (Hsp110) member 1)
- COL4A2 (collagen type IV alpha 2 chain)
- MCM10 (minichromosome maintenance 10 replication initiation factor)
- RFWD3 (ring finger and WD repeat domain 3)
- HNRNPAB (heterogeneous nuclear ribonucleoprotein A/B)
- SHCBP1 (SHC binding and spindle associated 1)
- HES1 (hes family bHLH transcription factor 1)
- CDC6 (cell division cycle 6)
- BRCA1 (BRCA1 DNA repair associated)
- MCUR1 (mitochondrial calcium uniporter regulator 1)
- HSPA1A (heat shock protein family A (Hsp70) member 1A)
- DUSP6 (dual specificity phosphatase 6)
- EIF4EBP1 (eukaryotic translation initiation factor 4E binding protein 1)
- MELK (maternal embryonic leucine zipper kinase)
- CDC45 (cell division cycle 45)
- TGFBR2 (transforming growth factor beta receptor 2)
- CEMIP2 (cell migration inducing hyaluronidase 2)
- MCM4 (minichromosome maintenance complex component 4)
- PPIF (peptidylprolyl isomerase F)
- MYBL2 (MYB proto-oncogene like 2)
- SLC20A1 (solute carrier family 20 member 1)
- SPRY4 (sprouty RTK signaling antagonist 4)
- TIAM1 (TIAM Rac1 associated GEF 1)
- TCL1A (TCL1 family AKT coactivator A)
